Synovial Fluid Neutrophils Rheumatoid GSE154474 1
Homo sapiens, Enrichr library RNAseq Automatic GEO Signatures Human

Study: GSE154474
Set type: genes differentially expressed between conditions of a GEO RNA-seq study

Up-regulated or higher (250):
ABCA2, ABCA7, AC008522.1, AC073135.8, AC110926.4, AC112497.1, ACAP1, ACTG1P15, ADAMTS1, ADAMTS7P1, ADAP1, ADD2, AGAP2, AGAP7P, AL365273.1, AL928654.7, ALPL, ANK3, ANXA11, ARHGAP44, ARHGDIB, ARHGEF40, ARID3A, ARMCX7P, ARMH2,
ARRDC1, ASF1B, ATP5IF1, BAIAP2, BASP1, BCORL1, BCR, BEND7, BMPR1B, BRDT, C19orf38, C3orf86P, C5AR1, CA4, CABIN1, CACNG6, CAMK2G, CBFA2T3, CCL23, CDA, CEACAMP3, CERS4, CHST13, CHST2, CICP27,
CICP6, CITED4, CLC, CLDN10, COL9A3, CRACR2B, CRISPLD2, CRX, CTD-2207O23.3, CTD-2369P2.10, CTD-2666L21.2, CXCR1, CXCR2, CYSLTR2, DENND10, DHRS13, DHX34, DOK4, DPEP2, DPRXP2, DRC12, DSEL, DUX4L50, DYSF, ELAPOR1,
EMBP1, ERP27, ESF1, FAM117B, FAM153B, FAM157A, FBXL20, FCHO1, FGF2, FLOT2, FOXO1, FOXP1, FUT7, FUZ, G6PD, GALNT14, GATA1, GNAQ, GNG7, GRAMD1A, GRIP2, GSTM3, GTF2IP13, HBA2, HBB,
HRH2, HSP90AB4P, IGF1R, IL11RA, IL16, IL17RD, IL4R, IL5RA, IMPA2, INSC, ITGA2B, ITGA6, ITGAL, JPT1, KBTBD6, KCNQ1, KIAA0319L, KRT1, LAMB4, LIMD2, LINGO3, LLNLF-173C4.2, LLNLF-176F2.1, LMTK1, LRFN1,
LRRN1, MANSC1, MAPT, MED15P9, MED25, MIDN, MIIP, MIOX, MMP25, MROH7, MTARC1, MTCO3P12, MTND2P28, MTND4P30, NATD1, NCLN, NFATC3, NFE2, NHERF1, NHERF4, NLRP12, NLRP9P1, NLRX1, NPAS2, NTNG2,
OLFM4, OR4A14P, OXER1, PACS1, PANX2, PARP16, PCDHGB6, PEAK3, PEBP1P3, PGAP2, PGCKA1, PGLYRP1, PHOSPHO1, PIP5K1B, PLAC8, PLCE1, PLEKHA8P1, PNMA2, PNPLA2, PPBP, PPL, PPP2R3B, PRKCZ, PRKN, PRSS33,
PSD4, PTGDR2, PTGER2, PTGES3L, PXN, R3HDM4, RAB36, RAB37, RAB40C, RASGRP2, RGS14, RHD, RIN3, RNF207, RNF44, RP11-124L9.1, RP11-157K17.5, RP11-349N19.2, RP11-362F19.2, RP11-704M14.2, RP11-778J16.2, RPH3AL, RRP12, RTN3, S100A12,
S100A8, S100A9, S1PR4, SAP25, SCN9A, SELPLG, SHOC1, SIGLEC8, SLC15A1, SLC3A1, SMPD3, SNAI3, SPNS3, ST3GAL4, STIM1, STK32A, SULT1B1, SYTL1, TAF4, TAFAZZIN, TAL1, TBC1D10C, TBC1D3D, TFEB, TGFA,
TLE3, TLL2, TLR5, TMEM38A, TNK2, TOM1L2, TP53I11, TRIM58, TRIM73, TRIM8, TSPAN32, TUBD1, UBTD1, USP10, VPS26B, WDTC1, XKR8, ZACN, ZC4H2, ZMYND8, ZNF415P1, ZNF467, ZNF787, ZNF862, ZNF876P

Down-regulated or lower (250):
FKBP2, PKM, ENO1, CLEC5A, TRAF3, CD9, SLC2A13, MRC1, HSD3B7, TIFAB, LACC1, GARIN4, APOC2, PPFIA4, SLC43A3, WDR45B, MYCL, TIMM10, P4HA1, AK4, GBE1, GPX3, TMEM158, YPEL4, SDC3,
MS4A4A, CLDN23, AC104534.3, UBE2Z, CLIC4, LIF, PARP6, AL513122.1, RIMKLB, SPATC1, EDN1, ITGA7, TNFRSF10D, PLIN2, PLAU, APOL3, CCL2, HIVEP2, FUNDC1, RP11-162P23.2, ACSL5, LAD1, IRAK2, IL18BP, CDCA8,
GPAT4, RAB20, APOC1, PLSCR1, COXFA4L3, ERRFI1, DUSP10, ADGRB1, GOLGA6A, IFT70A, RP11-613F22.6, GBP1P1, CD74, NXF1, RP11-544M22.13, ATP10D, DCANP1, C3AR1, BHLHE40, EBI3, PRG2, SLC1A3, A2M, RNF103-CHMP3, ETV7,
ZNF160, PLOD2, DEFB1, CLDN1, STARD13, GALC, ZNF654, CCL18, SLAMF8, CCL8, PDIA3, TGM2, FOLR2, SKIL, ANP32E, MITF, GSDME, SCD, GPNMB, BATF3, RAB3IL1, NSG2, KCTD12, PKD2, CREM,
TPI1, FHAD1, SERPINB8, C1QC, LIPM, ATP6V1G1, MARCO, PSME2, UBD, ALDOC, MPEG1, FPR3, FCGR1BP, ARHGAP18, VEGFA, KLF10, SDSL, CANX, CYBB, GCH1, MSR1, C1QA, CXCL9, LIMS1, MRPS6,
FCGR1CP, CLEC10A, MIF, PCDHGB7, GNL1, DLEU7, DOCK4, FNIP2, ZNF705A, MGLL, C3, SP140L, IFIT3, UBE2E1, CCND1, FMNL2, WHRN, SUCNR1, GATM, HILPDA, ZNF292, HIC1, PMP22, CDCP1, CCL7,
MIMS1, SPCS2P4, BNIP3L, MT1G, P2RY6, P4HB, EPB41L3, SLC25A13, STAT1, GBP4, GSAP, FAM162A, ZNF841, TMEM268, C1QB, RP11-500M8.7, DSE, RALGDS, FAP, CFDP1, SP140, CCRL2, ARRDC4, MMP2, C2CD2,
RUMY1, MERTK, GBP1, RAB4B-EGLN2, IFIH1, MTHFD2, C2CD5, NRP2, NIPAL1, IQGAP3, ANKDD1A, ANOS1, JADE3, EIF4EBP3, SMIM20, EML4, TMT1B, DDX60, ZMYND15, DTX4, FRMD3, SLCO2B1, GBP5, MNMIP1, CA2,
RIPK2, TREM2, ARRDC2, M6PR, GBP3, RP11-611L7.2, CTD-2132N18.3, EGR3, CORIN, PIK3CB, CD83, DUSP5, PLA2G7, TMEM51, GJC2, RGL1, KCNH4, RP11-146B14.1, FAM50A, CXCL16, ETV5, RPL7AP64, LAMB3, NRP1, C10orf55,
TFEC, AC005943.2, VSIG4, ANKRD37, SPRY2, NPC2, HTRA1, USPL1, KCNK13, RAB7B, FCGR2C, LHFPL6, OLFML2B, APOE, CALHM6, SMIM15, IRF2BP2, FCGR1A, RTP4, IL1A, HSD17B4, FABP5P7, ANKRD22, LDHA, PGK1
